LJP005 SKBR3 3H-dasatinib-1.11
Homo sapiens, Enrichr library LINCS L1000 Chem Pert

Set type: genes differentially expressed after treatment with a drug or compound
Resource: https://clue.io/

Up-regulated or higher (29):
NCALD, DPP4, ITM2A, GZMB, FGFR2, PSPH, SFTPC, STEAP1, PRF1, PDZK1IP1, XIST, CA12, FGG, CD55, HBD, BTN3A2, HBB, MAGEA3, TNFSF10, TSPAN13, LEF1, ALDH1A2, C1orf115, XCL1, MAGEA12,
SGK1, MAGEA6, COBL, GNLY

Down-regulated or lower (39):
DACT1 DKK1 JUN COL3A1 S100P SNAP25 F3 OLFM4 RELB STMN2 SNAI2 SPINK1 KDM5D KLF4 ACTA2 AOX1 TIMP3 COMP SLC38A1 FHL2 CCL2 KRT17 GNAI1 CD24 RPS4Y1
INAVA SERPINE1 SULF1 CDKN1A FZD7 FSCN1 MGP DDX3Y DSP LGR5 THBS1 MFAP5 SOX9 IER3
